CPC019 VCAP 6H-BRD-K60067222-10.0
Homo sapiens, Enrichr library LINCS L1000 Chem Pert

Set type: genes differentially expressed after treatment with a drug or compound
Resource: https://clue.io/

Up-regulated or higher (28):
ACSBG1, ADAMTS7, AFF1, AKAP13, ATP6V0E1, BABAM2, C14orf93, C5, C6orf47, CALU, CAPN6, CCL18, CDC42, CEACAM1, DCAF11, DPM3, DSG2, DUSP10, GOLGA1, GPRASP3, GSTZ1, IGHM, NOP14-AS1, NOTCH1, PGRMC1,
SASH3, SEC61A2, SNTB2

Down-regulated or lower (14):
- NRG1 (neuregulin 1)
- CDKN2A (cyclin dependent kinase inhibitor 2A)
- GM2A (ganglioside GM2 activator)
- CPNE6 (copine 6)
- TALDO1 (transaldolase 1)
- NRIP2 (nuclear receptor interacting protein 2)
- OPLAH (5-oxoprolinase, ATP-hydrolysing)
- ISL1 (ISL LIM homeobox 1)
- IL1R1 (interleukin 1 receptor type 1)
- CHN2 (chimerin 2)
- CAB39 (calcium binding protein 39)
- ALDH3A2 (aldehyde dehydrogenase 3 family member A2)
- NRIP3 (nuclear receptor interacting protein 3)
- NPR2 (natriuretic peptide receptor 2)
